CRCGN013_HEPG2_24H:B06
Homo sapiens, Harmonizome dataset Carcinogenome Chemical Perturbation Carcinogenicity Signatures

DMSO perturbation at 24 h in HEPG2 (Carcinogenome)

Set type: small molecule perturbation
Association: gene-small molecule perturbation associations by differential expression of gene following small molecule perturbation
Measurement: gene expression by L1000 assay

Increased expression (33):
MYLK, PPARG, UBQLN2, HLA-DRA, MAP7, CARMIL1, RRAGA, LCN2, ANO1, INPP4B, CBR3, DYNLT3, MMP1, MSRA, NOTCH1, SH3D19, DYRK3, DDX42, RPL39L, GATA2, STIMATE, VAV3, TCN1, PXMP2, VCPKMT,
DCUN1D4, KCNK1, NOSIP, ACO1, ABCA6, ACTG2, FCER1A, MORC3

Decreased expression (31):
THAP11, PCNA, CNDP2, IARS2, C2CD5, CCNB2, CD320, MRPS2, MAPK13, RPS4Y1, ADI1, ZMIZ1, GNAS, RFC2, VDAC1, HSD17B11, ST6GALNAC2, CRK, OXA1L, NFKBIA, YTHDF1, NGRN, HMG20B, ITGB1BP1, BCAT1,
DNAJA3, AKAP8, ABHD11, ZMAT3, PGC, TEX10
